Organism: Homo sapiens
Source: DSigDB
Evidence: expression signature from Connectivity Map microarrays

Down in MCF7 cells (2):
LINC00273, MAP4

Compound: pronetalol
